Gene set: 7d CPM
Species: Rattus norvegicus
Database: Enrichr library TG GATES 2020
Set type: genes differentially expressed in rat or human cells and tissues after a compound
Resource: https://toxico.nibiohn.go.jp/english/

Genes (65):
- Acsf2 (acyl-CoA synthetase family member 2)
- Acy3 (aminoacylase 3)
- Adora2b (adenosine A2B receptor)
- Adss1 (adenylosuccinate synthase 1)
- Aldh1a1 (aldehyde dehydrogenase 1 family, member A1)
- Aldh1a7 (aldehyde dehydrogenase family 1, subfamily A7)
- Aplp1 (amyloid beta precursor like protein 1)
- Por (cytochrome p450 oxidoreductase)
- Arhgef37 (Rho guanine nucleotide exchange factor 37)
- Arsk (arylsulfatase family, member K)
- Atp5if1 (ATP synthase inhibitory factor subunit 1)
- Ccdc77 (coiled-coil domain containing 77)
- Cd14 (CD14 molecule)
- Cdc73 (cell division cycle 73)
- Cemip2 (cell migration inducing hyaluronidase 2)
- Cep152 (centrosomal protein 152)
- Crot (carnitine O-octanoyltransferase)
- Cyp26b1 (cytochrome P450, family 26, subfamily b, polypeptide 1)
- Cyp3a23-3a1 (cytochrome P450, family 3, subfamily a, polypeptide 23-polypeptide 1)
- Cyp4a8 (cytochrome P450, family 4, subfamily a, polypeptide 8)
- Dusp6 (dual specificity phosphatase 6)
- Elapor1 (endosome-lysosome associated apoptosis and autophagy regulator 1)
- Exosc3 (exosome component 3)
- Fabp5 (fatty acid binding protein 5)
- Fads3 (fatty acid desaturase 3)
- Fam117b (family with sequence similarity 117, member B)
- Fbxo46 (F-box protein 46)
- Gstt1 (glutathione S-transferase theta 1)
- H6pd (hexose-6-phosphate dehydrogenase (glucose 1-dehydrogenase))
- Hspb1 (heat shock protein family B (small) member 1)
- Ipo11 (importin 11)
- Irf9 (interferon regulatory factor 9)
- LOC501038
- Lox (lysyl oxidase)
- Med13 (mediator complex subunit 13)
- Mgll (monoglyceride lipase)
- Mlc1 (modulator of VRAC current 1)
- Mx2 (MX dynamin like GTPase 2)
- Nherf1 (NHERF family PDZ scaffold protein 1)
- Oas1a (2'-5' oligoadenylate synthetase 1A)
- Odf2l (outer dense fiber of sperm tails 2-like)
- Osgin1 (oxidative stress induced growth inhibitor 1)
- Per2 (period circadian regulator 2)
- Pgpep1 (pyroglutamyl-peptidase I)
- Pkib (cAMP-dependent protein kinase inhibitor beta)
- Pla2g12a (phospholipase A2, group XIIA)
- Prim2 (DNA primase subunit 2)
- Prrx2 (paired related homeobox 2)
- R3hdm2 (R3H domain containing 2)
- Rragd (Ras-related GTP binding D)
- Siglecf (sialic acid binding Ig-like lectin F)
- Slbp (stem-loop histone mRNA binding protein)
- Slc6a6 (solute carrier family 6 member 6)
- Slco1a4 (solute carrier organic anion transporter family, member 1a4)
- Spink1 (serine peptidase inhibitor, Kazal type 1)
- Sppl2a (signal peptide peptidase-like 2A)
- St6galnac3 (ST6 N-acetylgalactosaminide alpha-2,6-sialyltransferase 3)
- Sync (syncoilin, intermediate filament protein)
- Timp2 (TIMP metallopeptidase inhibitor 2)
- Tnfrsf9 (TNF receptor superfamily member 9)
- Ugt2b1 (UDP glucuronosyltransferase 2 family, polypeptide B1)
- Usp2 (ubiquitin specific peptidase 2)
- Vav2 (vav guanine nucleotide exchange factor 2)
- Zeb2 (zinc finger E-box binding homeobox 2)
- Zfp654 (zinc finger protein 654)
